# 3hr flutamide

Organism: Rattus norvegicus
Source: Enrichr library TG GATES 2020
Set type: genes differentially expressed in rat or human cells and tissues after a compound
Resource: https://toxico.nibiohn.go.jp/english/

Genes (140):
Ackr3, Adamts1, Adgre1, Adipor2, Aebp2, Agpat3, Por, Art2b, Tat, B4galt6, Bbs2, Bcl2l1, Bcl2l11, Bmp4, Casp7, Ceacam1, Cebpb, Cebpz, Cirbp, Cldn3, Clic4, Col1a1, Creg1, Csk, Ctr9,
Ctsl, Cyfip2, Cyp1a1, Cyp1a2, Cyp1b1, Dusp6, Dyrk2, Edc3, Eml4, Enpp2, Epha3, Fbxo5, Fndc4, Gadd45a, Gadd45b, Gba2, Gck, Gemin6, Glrx, Glyctk, Gngt2, Homer1, Igfbp1, Il1r1, Inhba,
Inmt, Kcnj15, Klf15, Klf9, L3hypdh, Lect2, Lgalsl, Lifr, LOC102547047, LOC102554883, Mbnl2, Mid1ip1, Mt2, Neurl3, Nfe2l2, Nfkbiz, Nqo1, Nr5a2, Onecut2, Otud1, Palmd, Pank3, Parp14, Pcp4l1, Pcsk9,
Pdia5, Pdk4, Pdzph1, Pim3, Pip4p2, Pkdcc, Pla2g12a, Pmm1, Polg2, Ppcs, Ppfibp1, Pptc7, Prkce, Proser2, Prpf38b, PRSS43, Prxl2c, Rab30, Ralgps2, RBM12B1, Rbms3, Reep6, Rhoxf9l1, Rsrp1, RT1-Db1,
Rtp3, S100b, Sdc4, Sesn2, Sh3bp5, Slc15a3, Slc16a6, Slc1a4, Slc25a29, Slc25a33, Slc31a1, Slc34a2, Slc38a2, Slc4a4, Sox17, Srsf4, Srxn1, Dst, Svil, Tada1, Tbc1d2, Tbc1d8, Tbl1xr1, Tcf7l2, Thbd,
Thoc5, Tiparp, Tmem144, Tmem50b, Trib3, Trim5, Tsc22d1, Tsku, Tuba4a, Ube4b, Usp8, Xiap, Yeats4, Zcchc24, Zfp958l1
